CRCGN017_MCF10A.TP53.M_24H:L07
Homo sapiens, Harmonizome dataset Carcinogenome Chemical Perturbation Carcinogenicity Signatures

acrylonitrile 114.27 um perturbation at 24 h in MCF10A.TP53.M (Carcinogenome)

Set type: small molecule perturbation
Association: gene-small molecule perturbation associations by differential expression of gene following small molecule perturbation
Measurement: gene expression by L1000 assay

Increased expression (11):
CXCR4, ACAA1, MICALL1, CADM1, IGHMBP2, HBA1, ATP6V1B1, CARMIL1, YTHDF1, ZNF467, CIAO3

Decreased expression (12):
CDKN1B, PCNA, CCDC86, THAP11, PSIP1, DIPK1A, BASP1, NGRN, OXA1L, TLE1, OXCT1, RANBP6
